# etanercept DB00005 human GSE11903 sample 2607

Organism: Homo sapiens
Source: Enrichr library Drug Perturbations from GEO
Set type: genes differentially expressed after treatment with a drug or compound
Resource: http://www.ncbi.nlm.nih.gov/geo/

Up-regulated or higher (338):
PLN, NRN1, IL11RA, CST6, WIF1, VNN1, MNDA, TMEM97, ITK, NME4, CCL14, CORO1A, HOXA10, LPL, HLA-DQA1, MEN1, IFIT2, AGAP1, OSBPL1A, SHFL, PLD3, GNAI2, RUNX3, CCL18, MMD,
ASPA, CSF1R, CPEB1, ACTA1, ADIPOQ, RNF125, CORO2A, NECAB3, BST2, TMEM183A, ZIC1, LST1, USP18, ZNF652, EN1, CD207, IFIT1, GABRP, RASSF2, RPA2, KDM5D, LIAS, RASA4CP, ZNF43, SF3A2,
FCHSD2, ABHD10, PSG7, DDX3Y, ID2B, GABARAPL1, MX2, MARCHF3, LORICRIN, PON3, CPZ, F10, FADS1, TRMT2B, GSTA3, GHR, CPVL, FAR2, NDFIP1, SEMA3G, ALOX12, CYP4F8, FKBP1B, LMAN2L, BEX4,
MTMR4, MMP9, PDZK1, TPSAB1, USP9Y, PLIN1, H2AC6, COLEC12, LINC00667, PSORS1C2, CORIN, GLDC, TNS3, RGL1, POLI, C2CD2, FCGBP, KLRB1, RGS13, PPARGC1A, CDR2, HLA-DRB4, SSR3, PLAAT3, LCE2B,
HLA-DRA, LY6E, ZNF273, HCK, MAL, CD1C, TPSB2, NR3C2, IFI44, SUSD4, CAPN3, GPD1, BAG2, ERAP2, BHLHE41, CD1E, TNS2, COL6A2, NCF4, ABLIM3, CIDEC, ASPN, AADAC, HSD11B1, LCP1,
S100B, DNASE1L2, CA6, MFAP4, ELN, SSPN, GAA, CD1A, SERPING1, TRBC1, HLA-DMA, ARHGEF16, CTAGE8, OAS2, CCL8, CCL5, ABHD14A, FGD6, ATP6V0A1, FUCA1, IFI35, HLA-DPA1, TLN1, GATD3, OMD,
ATP6V0E2, C1orf115, FRMPD1, GRAMD2B, AGTR1, FAM117A, AMT, PTGDS, NOS2, C14orf132, SP140L, FABP7, IL1R2, CD177, ADH1B, EPHX1, PIP5K1C, CX3CR1, RPRD2, NAP1L3, MCOLN3, ZNF423, CARM1, HLA-DOB, SIGLEC1,
NUAK1, TIMP2, INSIG1, CREB3, MICA, SLAMF8, NQO2, HLA-DMB, HERC5, IFIT3, RNF220, C1QTNF3, CD52, ATP1A2, RELN, ADA2, GDF10, GSTM5, TSPAN8, LCK, ADAMDEC1, LOC100510546, AZGP1, HLF, IGLV1-44,
RAB5C, RASA4, LIPT1, SCRN1, ORAI3, ACSBG1, ANXA9, FHL5, OLFML2A, LRP4, ZBED2, LOC100133583, NLRP2, CLU, AMY2B, GLYR1, VSTM4, NCALD, DHRS11, HLA-DQB2, ELANE, EIF1AY, DCLK1, ZNF204P, DNM1,
COXFA4L2, PCOLCE, PPP1R1A, CTSH, ALOX5AP, HCLS1, PDGFRL, ZNF580, MMP27, ACKR1, APOD, PRKAR2B, CCND1, ADRA2A, CHST11, HLA-DQB1, CDC42EP1, SLC46A3, ADAMTS5, LZTR1, IL20RA, ECM1, SP1, CFH, NUCB1,
GALNT7, EIF2AK2, HPGD, CMA1, KRT19, ITIH5, COL5A1, DPT, GSTT2, DKFZP564C152, SLC15A3, FA2H, CRISP3, SOSTDC1, PCP4, FCER1A, PRUNE2, AOC1, TCEA2, SLIT2, SLC38A6, JCAD, BBS1, LGALS2, POF1B,
MICB, OPN3, FKBP14, ISG15, BIRC3, PILRB, AGR2, FXYD5, ZCCHC2, KRT18, MATN4, FADS2, IFI44L, MMP2, TMEM80, TBX3, GABBR1, JCHAIN, RNASE6, SLC29A1, RRAS, KPLCE, IGHG2, SOD3, EVI2B,
LRRC17, PLA2G2F, ITGB2, IL32, CD2, DEPTOR, CALCOCO1, ACTG2, LY96, GBF1, CCL13, SOBP, RTN1, RPS4Y1, IL37, OGN, ECM2, PLP1, SCEL, CENPT, CD74, ZNF136, SPATA20, RAI14, MFAP2,
CD34, SYNC, C3orf52, ACACB, CLEC10A, LSP1, RUSF1, CYP2B6, MYLIP, SLC18A2, HTR3A, HSPBAP1, FOXC1

Down-regulated or lower (262):
NCAPG2, AMFR, S100A12, DSC2, EPB41L3, STT3A, KRTAP1-3, SFRP1, ALDH1A3, PTTG1, KIF23, FLRT3, TFAP2C, ASPM, WFDC1, CDC25B, KRT34, COMP, BCHE, SERPINB13, P2RY1, DENND4A, MFAP5, OSMR, AQP3,
KIF18A, LIMS1, ATP2B1, CDC20, AURKA, SAR1A, NR1D2, MELK, LOC100509911, UGT1A8, OASL, KRTAP9-9, THBS1, REN, ZWILCH, NAA15, APOBEC3A, KCNJ18, TNFRSF12A, GFPT2, RIT1, NR4A2, ZNF165, NDC80, CCNA2,
SRGN, TMA16, MPZL2, GPX2, PLAT, UBE2S, PBK, FGFBP1, TCN1, UPP1, PSRC1, SFXN1, KIF11, SETP4, KRTAP1-1, FERMT1, CXCL1, PDSS1, IL1B, KRT17, S100A3, MT1HL1, TMPRSS11D, DSG3, SOX9,
MT1F, UAP1, FANCI, CENPE, SOD2, CCNB2, CEACAM5, LTF, CYP24A1, C5AR1, TTK, CDK1, KRT6C, MT1H, HMMR, KCNJ15, NUSAP1, CDCA8, GINS1, VSIG4, PIGL, LY6G6D, ALAS1, PLTP, KRT33B,
SNAPC1, CDK9, PRSS23, APOLD1, PRSS53, MMP3, DEFB4A, CXCL8, C1orf56, MALL, SERPINB1, BCL2A1, SPC25, S100P, KIF4A, ZNF557, AKR1B10, NELL2, AGPS, BNC1, LRP8, SERPINE1, KRT33A, CKS2, ADAM10,
SPP1, APOBEC3B, AQP9, PI3, EGFL6, MAOB, E2F8, UPK1A, ERO1A, HPSE, KIF14, PLAAT1, NCAPG, HBEGF, RUFY2, IL7R, MMP1, NID2, STIL, KRTAP4-7, CYP4B1, EIF5A, SLC6A14, ANGPTL4, KRT81,
CARHSP1, MT2A, MKI67, KRT6B, ACKR3, DLGAP5, CSN1S1, MCM9, KRT35, CXCL11, FOSB, AURKB, RFC3, ERCC6L, WNT16, UBE2C, TNC, TNFAIP6, FMO1, PTGS2, TMPRSS4, ZDHHC13, UGCG, WRN, AOX1,
DBF4, PTX3, PRC1, FILIP1L, SLC23A2, MATCAP2, RCOR1, CCL4, KRT75, KIF18B, OSTF1, PYGL, CENPA, TCHH, CTSL, CHAC1, HAS2, RRM2, KRTAP2-4, BUB1B, SCGB1D2, CLDN17, KLK6, ECT2, EIF4EBP1,
CCNB1, MAD2L1, MT1M, ADAMTS1, LARP4, TOP2A, NEK2, EIF2S3, CA2, AMIGO2, PPP3R1, GREM1, PLA2G2A, HYAL1, NUP58, LY6D, RBMS3, MT1X, PLAUR, ETHE1, SLC27A6, CLCN3, PLAU, IL19, CEP55,
CH25H, SAA2, ZBTB16, ODC1, S100A2, XIST, TPPP3, ACADSB, ANXA1, SLC2A3, PLA2G12A, SPRR3, CDH3, PUDP, CDCA3, LOC100509764, OIP5, CEP70, SELE, SELL, KIF20A, TGM1, GPX3, STEAP4, BDKRB2,
RHCG, PIP, CCDC51, FOSL1, HBD, KRT85, CCN2, PLS1, CDKN3, SCGB2A2, C3AR1, KRT16

Study: GSE11903
